# GPR139 knockdown 96h PC3

Organism: Homo sapiens
Source: Enrichr library L1000 Kinase and GPCR Perturbations
Set type: genes differentially expressed after knockdown, knockout, mutation or overexpression of the named gene
Resource: https://clue.io/

Up-regulated or higher (300):
GADD45GIP1, NGB, ZNF177, LRRC23, IFT27, SUPT3H, TRAPPC6A, WARS2, DELEC1, AP3S2, PCGF2, CCDC81, EPHB3, AP2A2, HABP4, TMEM53, DHX16, NCKIPSD, MASP2, RAB7A, NOVA2, GPR68, ATP2B3, YJU2B, TUBB7P,
GOLGA8A, ATP5MJ, RAPGEF3, RGS6, C11orf58, EEF1A1, ABCG5, ABCA2, PDE4A, DEPDC5, RRAD, CRP, CCDC106, SEC31B, HOXC8, TEX10, MYO15A, CNR1, HDLBP, HACL2, ZSCAN31, COL11A1, KLHL22, TCF25, RANGRF,
MSH3, PDX1, QRICH1, PSMD13, SNX17, LOC100287590, PDIA2, MAPK9, DLGAP2, KLF17P1, RPS13, CAMK2B, STXBP2, PIR, NTN1, COPB2, KIF25, CDK5R1, UPK3B, NPFF, H2BC21, HTR2C, ULK2, LUZP1, CDK5R2,
DFFB, MIIP, HCRTR1, PGAP6, MTRF1, KRTAP4-7, KIF3A, GAMT, TRAPPC3, SLC16A8, PHKG2, CCT8, CHRND, CCT8L2, TAS2R4, COL9A2, MAMLD1, RALGPS1, WASL, ZNF250, HOXA6, CCDC92, MSC, PREP, HCN2,
MYO6, PIN1, CPN2, ZNF280D, CDK7, HPD, PNPLA6, PSMA7, TSEN2, SPAG8, RNF187, HOMER2, TMEM258, KCTD13, TUBB4A, PLEKHJ1, DAXX, MVP, SLC22A7, ZNF33B, TULP2, WDFY3, VPS13D, WDR45, NUDT7,
COX6A2, MMACHC, H2AC13, PSMD9, DMXL2, ST7, LOC400084, SQSTM1, ACTA1, SLC13A3, APOC1, ARL2, PFKL, FGF8, CYP4F2, MYOZ3, SFRP5, MAP2K5, BNIP2, INF2, DMD, ACTN1, DIP2C, UBE2D3, KLHDC10,
NTHL1, CLEC4M, SYT17, TAF7L, RPS14, USP9X, CDIPT, CHRNA9, ZFP2, CBLC, DEAF1, PKNOX1, PIDD1, FLJ20712, IGF2-AS, CLCN6, ANKRD11, KATNIP, RAP1GAP, CCDC88A, CDKN2A-AS1, HGFAC, NENF, PKD1L1-AS1, CHRNA4,
HTR1E, SEZ6L, ZNF143, CRAT, ACO1, TTLL7, SPR, SCN2B, OR2S2, PHEX, POMGNT1, TRMT1L, MRTFA, TMEM161A, IDH3G, FDFT1, RHBDL1, KIRREL1, SARDH, PSEN2, GFER, SLC1A2, MGST2, SYT5, MICAL3,
TBC1D22A, ENTPD2, PRMT7, GCAT, CADPS, NBR2, GDI1, THADA, ENTREP2, PPIEL, TXNRD3, ACADL, APOO, GRK4, DGCR8, CACNB1, ICAM1, PRAF2, CTNS, CPN1, RTL8A, MAPK11, LMO1, MAGEB1, TMEM39A,
FXYD7, RFX1, MARK1, POFUT1, ACTG1, AP1G2, RBBP6, LRRC41, FSCN2, EIF4E2, MYDGF, RPS10, C5, DSTYK, BLCAP, FOXD3, TSGA10, B3GAT3, MEAK7, FAM174B, HRH1, HSF2BP, KRTAP1-3, ACOT8, MMS19,
LRFN3, ICA1, RPLP2, RNF8, RPL19, CDK16, PLLP, EZH1, POLR2F, PFKFB3, DECR1, ATRX, PTPN12, RPS4X, BZW2, TTLL12, DNTTIP2, CSGALNACT2, CMC2, ZFR2, NSUN6, RAD50, SNX1, MAPK8IP3, ZC2HC1C,
HLA-A, ACHE, CLCN2, EIF2B5, GGA1, TMEM183A, APEH, CC2D1A, ASIC3, CLUL1, PTGIS, MAP1LC3C, GNAT3, HDHD5, IZUMO4, LIPA, EML3, PNPLA4, MLL4, TPT1, EEF1G, EVI5, BLTP3B, INHBA, ADAMTSL4

Down-regulated or lower (300):
CREB1, MYBL2, CDC20, CHAF1A, WNT10B, NUP205, GTSE1, MKKS, ATP1B1, ABCC2, CLN6, MBOAT7, COG2, RFC1, OR7E24, EXOSC2, TIMELESS, SCNN1D, SLC66A3, PRPF40A, CTNNA3, TASOR, KLRD1, TSPAN14, ARHGAP11A,
ARHGAP26, SNRPA, ZWINT, KCNG1, DNAJC13, NUP85, HRH4, FOXN3-AS2, SS18, HUWE1, TRPV5, NCLN, GINS2, PLK4, SEMA3C, NUCB2, TEDC2, ZNF286A, CRYGD, SOS2, DCHS2, LAIR2, MXD1, CRYBB2P1, PDSS1,
GTF2F2, TBR1, SDHD, AMELY, HTR1D, BRCA1, CHMP6, IL1R2, NCOA3, TRMT61A, RBM6, CDC45, CHEK1, CENPA, PNP, SCARA3, CRMP1, CENPN, ZBTB5, TOMM22, EDRF1, JMJD6, ELAC2, RPS12, RREB1,
UBE2I, ELL, SERPINB6, LSR, LGALS13, SYCP1, PIMREG, RPS19, TPO, OSBPL10, AKAP4, NOL9, IL33, PPP2R5A, CCNT2, SMU1, UGDH, CRIM1, HOXA4, ZNF695, HPF1, ENAH, QTRT2, RPL32, MCHR1,
NOL12, CACTIN, MRPS2, DYNLT3, CYB561, GPC5, XYLB, CDC6, VDR, CCNA2, RAG2, GINS4, SLC75A1, FOXH1, SIRPB1, RPLP0, ADAM18, BIRC5, TMEM50A, POGK, HNRNPA0, TK1, ZNF576, ANKRD40CL, GJA8,
CA5B, KIF18A, SNTB2, ANXA7, MADD, BRMS1, TM9SF1, CLTC, ACTL8, ASPM, OGFOD1, GYPA, SLC35B1, ATAD5, HNRNPR, LEMD3, KIR2DS2, TMEM238L, IL18BP, PRDM5, SRBD1, THAP12, SEMA6D, FUBP1, OR12D2,
HEG1, CCDC82, SEC14L1, MAST3, RPL23A, FPR1, SRM, GPR52, DYNC1LI1, EMILIN2, KRCC1, C13ORF41, GPD2, BACE2, SHBG, SPTBN4, CT62, FLRT1, RAD54B, LTK, CNOT2, KIF20A, SYNJ2BP, H4C5, DDX42,
RB1CC1, LOC284244, C3orf36, DNA2, PHOX2A, EPN2, ATG4B, SUZ12, GP6, ANKMY1, CDK4, TIMM8A, PDPR, MTMR8, LOC441601, MCM6, CCDC87, CNTN1, SLC38A6, USP1, ST8SIA2, ARF6, TIMM9, MARCHF7, CDC73,
TRIP13, OR1D2, DNAJB6, ENDOU, BMPR1A, CXCR2, EED, GYPB, PADI4, FNDC8, STEAP3, TGFA, FANCI, HSPA12A, UROS, POLQ, HIF3A, DGKE, EZH2, LUC7L3, NR0B1, BUB1, PCDH1, CD34, FKBP15,
GPR12, DLGAP5, CPB1, TDP2, STK3, CDC25C, TMEM212, CEACAM3, NLE1, POLR2C, ERCC6L, TACSTD2, YIF1B, TGOLN2, KCNC2, PHC3, MCM3, ZNF362, ERH, CPSF4, HUNK, QKI, RAB2A, RFPL3S, AGRN,
OR1G1, PSMD14, CSF3R, IARS2, SCARB2, FPR2, R3HCC1L, HYDIN, TEX28, RPS15A, EDC3, PTGFR, SPDEF, PTPRJ, TAF13, BLZF1, SOX30, CYP4A22, ZNF768, GDF11, TSSK2, DSCC1, ZNF174, TCP10L3, PRPF4,
ADD2, KIAA0509, IL12A, NFYA, CDC7, HAP1, VCP, PPIA, RBMX, UNC5B, PDLIM1, RFC5, MCM3AP, TNFRSF13B, FHL2, EPHB2, KIF2C, TMEM74B, MPP3, PROP1, DHX34, PIGC, RUSC1, FMO6P, CASS4
